# CRCGN011_HEPG2_24H:H18

Organism: Homo sapiens
Source: Harmonizome dataset Carcinogenome Chemical Perturbation Carcinogenicity Signatures
Set type: small molecule perturbation
Association: gene-small molecule perturbation associations by differential expression of gene following small molecule perturbation
Measurement: gene expression by L1000 assay

malathion 0.66 um perturbation at 24 h in HEPG2 (Carcinogenome)

Increased expression (23):
- CARMIL1 (capping protein regulator and myosin 1 linker 1)
- EAPP (E2F associated phosphoprotein)
- TLR4 (toll like receptor 4)
- CHN1 (chimerin 1)
- MAMLD1 (mastermind like domain containing 1)
- CXCL2 (C-X-C motif chemokine ligand 2)
- LCN2 (lipocalin 2)
- HDGFL3 (HDGF like 3)
- ABHD6 (abhydrolase domain containing 6, acylglycerol lipase)
- CYCS (cytochrome c, somatic)
- P4HTM (prolyl 4-hydroxylase, transmembrane)
- GARRE1 (granule associated Rac and RHOG effector 1)
- TREM1 (triggering receptor expressed on myeloid cells 1)
- GPC1 (glypican 1)
- ARMC6 (armadillo repeat containing 6)
- BPHL (biphenyl hydrolase like)
- PRKCD (protein kinase C delta)
- PGM3 (phosphoglucomutase 3)
- COL11A1 (collagen type XI alpha 1 chain)
- SCYL3 (SCY1 like pseudokinase 3)
- ZNF85 (zinc finger protein 85)
- ETS1 (ETS proto-oncogene 1, transcription factor)
- MAP9 (microtubule associated protein 9)

Decreased expression (26):
- FIS1 (fission, mitochondrial 1)
- ZDHHC6 (zDHHC palmitoyltransferase 6)
- LDHD (lactate dehydrogenase D)
- CDKN1B (cyclin dependent kinase inhibitor 1B)
- GDF15 (growth differentiation factor 15)
- IARS2 (isoleucyl-tRNA synthetase 2, mitochondrial)
- SLC35F2 (solute carrier family 35 member F2)
- DHRS7 (dehydrogenase/reductase 7)
- SPAG4 (sperm associated antigen 4)
- CDC25B (cell division cycle 25B)
- NGRN (neugrin, neurite outgrowth associated)
- YTHDF1 (YTH N6-methyladenosine RNA binding protein F1)
- TLCD3A (TLC domain containing 3A)
- RGS2 (regulator of G protein signaling 2)
- RFC2 (replication factor C subunit 2)
- TGFB3 (transforming growth factor beta 3)
- EDEM1 (ER degradation enhancing alpha-mannosidase like protein 1)
- ANXA10 (annexin A10)
- CACNA1H (calcium voltage-gated channel subunit alpha1 H)
- JMJD7 (jumonji domain containing 7)
- ACTL7A (actin like 7A)
- LRPAP1 (LDL receptor related protein associated protein 1)
- ZNHIT1 (zinc finger HIT-type containing 1)
- MTA1 (metastasis associated 1)
- IL10RA (interleukin 10 receptor subunit alpha)
- NPDC1 (neural proliferation, differentiation and control 1)
